CCAR2
Homo sapiens, Harmonizome dataset CM4AI KOLF21J CRISPRi Gene Perturbation Atlas

cell cycle and apoptosis regulator 2 (NCBI Entrez Gene Database, 57805)

Set type: gene perturbation
Association: gene-gene perturbation associations by differential expression of gene A following perturbation of gene B
Measurement: gene expression by RNA-seq

Increased expression (209):
TNNI2 SPNS2 UMODL1 TTLL8 CRIP2 OR1D5 S100A1 PNOC GNRHR LRRC10B NOTUM BIRC3 OR5K1 GPR151 TNFSF14 LRRC14B C8orf48 OSR2 LRRC55 MYCT1 LRRC63 TBATA TRPC5OS NLRP3 LPA
AOC1 MMP10 ANGPTL5 PF4V1 ZPLD1 TMPRSS15 ASCL1 ICAM5 ZC3H11B RASSF6 LGALS2 GSTT2 ABCA4 CCDC87 SOST TPH1 NR2F1 GRAPL SPMAP2L OPRM1 BDKRB1 XKR3 SPATA22 OSTN DYNAP
CFAP52 BEST2 AVPR1B YIPF7 H3-5 SPMIP10 LOC124902436 CTXND1 SMIM35 LY6L TEX13C RNF227 CCN3 PGA4 SAA1 RGS21 NDRG1 GJA3 COX4I2 SELPLG FAM167B SERPINA12 RSPH6A SLC16A11 PLVAP
NTRK1 ELAVL4 BHLHA9 NHLRC4 DMBX1 SIM2 TMEM235 TRIM60 PCDHB11 PRB3 NDST4 TEKT2 COX6A2 PCDHGA3 WNT7A IFITM5 COX7B2 IL40 CYP26B1 P2RX3 FBXO40 IL36R CD53 MR1 UBQLNL
AQP4 KLF5 CAMK2B GOLGA6B CALHM3 SLC6A17 C11orf16 ZFP92 ERICH4 PTPN22 CSDC2 CYP2D6 RIBC2 POU4F1 SERPINB7 SERPINB5 IL27 CASQ2 CASQ1 GSDMC CTRB1 OCM TG CD200R1 ANKRD53
DMRT1 SPHKAP CRHBP IP6K3 IBSP FOXS1 ANKRD7 AQP1 COL22A1 PDCD1 MAGEA9B ECM1 POTEF PTGDS DDX4 IL12A ADGRF1 PRRX1 CIDEA OR3A1 CD8A EBF2 PRAP1 PCDHGB4 PPY
MC5R LIMS3 PHOSPHO1 GBA3 INSYN1 HSCB PSEN1 SELENOK TMEM132B COQ10B RNF31 DDT MPZ FBXO4 ANAPC4 CACNA2D3 CHRNA5 PIM1 NOMO3 UNK FMN2 CHRNB2 MYOM1 PCSK9 MOGAT1
ATR ATOH7 MS4A4E RDH16 HYOU1 FBP2 DENND6B LBP ADPRH CLPSL1 NHERF1 C9orf85 DGKD PCDHB14 TMED10 TLE2 KDM4C USP19 EFHD1 PALM3 PANK2 COPS5 PPIF SPIB ITIH5
MSTO1 FASTKD4 LIG1 INPP5E RECQL FNIP2 CETN2 SPDYA C4orf33

Decreased expression (103):
ARHGEF15, ZNF804A, C6orf52, RPS15, STAB2, SIRT2, CCAR2, RHCE, MARCHF4, APBB3, GOLGA8H, ACSF2, MYO16, OVCH2, EPHB3, CNDP1, EFEMP2, GPRC5D, ANGPTL7, ANXA8, CASR, ZNF534, SLC39A5, TRIM72, LOC124906010,
TEKTIP1, MYH13, CLIP4, BBS5, CYP2F1, NCAN, GJA9, AGA-DT, SLC6A3, UCN, ASPA, LYNX1, HCRTR2, C17orf114, CFAP126, NTN5, CLEC4A, TSLP, CERKL, OTP, CCL25, MLANA, TMEM255A, ZNF831, SLC17A8,
CPO, NRIP2, DTX3L, C1R, HLA-DPB1, GARIN5A, NSUN5, PRICKLE3, HSD17B7, MFHAS1, NDUFAF8, CHCHD5, FSCN3, DOCK6, RPL21, PHF8, CLDN12, FAM20B, DPY19L2, NCSTN, EXOC6B, PRSS51, DCAF12L2, NFE2L2, ABCA3,
MIER3, WDR70, CDK4, CBX4, OXNAD1, C4orf36, TOP2B, DPH2, MAP10, NR1D2, SEC14L4, LAG3, SORCS1, LIPH, HYPK, PCDHGA8, CNGA4, SENP6, CYB5R2, CHSY3, CDC50B, CNNM2, NRP2, HPGD, ZNF471,
PDCL2, HS3ST5, ABHD12B
